Organism: Homo sapiens
Source: Enrichr library LINCS L1000 Chem Pert
Set type: genes differentially expressed after treatment with a drug or compound
Resource: https://clue.io/

Up-regulated or higher (52):
TAF1A, SPAG7, POLR2I, AMDHD2, SMC1A, ARID5B, CPN2, BAG4, CCND2, PROS1, GNL3L, CAMK2B, CCR9, ENSA, DDB2, GHR, GYS1, CACNG4, ABCA4, COL2A1, BIRC2, NCR1, TMEM230, ESR1, FLJ42627,
RAC2, APOE, GRN, AASS, IDUA, UBQLN2, JPT2, RAD50, RNF34, HLA-DRA, ABCF2, INVS, PLCE1, DNAH6, GTF2H3, PTK2B, LMO4, INTS9, LRP3, ASAP2, CA3, CACNG5, MIA2, PAX4, APMAP,
BAP1, ADH5

Down-regulated or lower (17):
ABCG1, ABHD6, BCAR3, CASP10, CD7, CDH4, DUSP4, IGFBP1, MNAT1, MVB12B, PRKCI, RETREG2, SMC4, SOS2, TMEM109, UBE3C, ZNF274

Gene set: CPC013 MCF7 24H-BRD-A81530502-10.0
